SLC41A1
Homo sapiens, Harmonizome dataset LINCS L1000 CMAP CRISPR Knockout Consensus Signatures

solute carrier family 41 (magnesium transporter), member 1.  (NCBI Entrez Gene Database, 254428)

Link: https://ncbi.nlm.nih.gov/gene/254428
Set type: gene perturbation
Association: gene-gene associations by differential expression of gene A following perturbation of gene B
Measurement: gene expression by L1000 assay

Increased expression (250):
KRT14, FLRT3, XIC, SLPI, PEG10, KRT7, PLK2, TACSTD2, DNAJA3, HSPA1A, IFIT1, BST2, TFPI2, CNOT4, GNAS, HMOX1, MX1, KLK5, SIRT3, LAMB3, IFI27, PDGFC, TNFRSF10B, CDKN1A, NEAT1,
ISG15, NPC1, IFI44L, GADD45A, TNFRSF12A, LEF1, PPL, SOX4, CA12, CTSA, KRT17, PPP1R15A, AREG, MET, CUX1, S100A8, AMOTL2, CCNG2, CX3CL1, AMIGO2, PKD1P1, VAMP8, DEFB1, IFIT3, KLK10,
CYP4B1, INHBB, CTSZ, AZGP1, BRD4, LGALS3BP, PLAAT3, DYNLL1, MGLL, OSBPL10, AKR1C2, TNIP1, CHAC1, PILRB, TNFSF10, GULP1, TM9SF3, TAP1, FAM110B, GAB2, CHST15, RNF44, S100A11, ZSWIM8, KRT5,
NFKBIA, IPO13, AKAP8L, INPP4B, PLEKHM1, TRIB3, CTNND1, PSMB8, HERC6, SFTPB, SLIT2, TNS3, INHBA, ACADVL, MARCHF6, ANXA3, TM4SF1, DSP, PDZD2, G0S2, MVP, IGF2R, CDA, RRAGC, PERP,
KLK7, IRF7, CFB, MYC, SEMA3C, MRPS16, KRT23, GOLGA8A, IER5, UBE2H, TICAM1, PRSS8, NPIPA1, KCNK1, NVL, DNAJA1, PLXNB2, RND3, SCNN1A, RHCG, DUSP4, ITGA3, PMAIP1, NAV2, KRT16,
MYO6, TWIST1, POLR2D, RHBDF1, CADM1, ALOX15B, MGAT4B, SPRR2B, ATF3, H2BC12, ESR1, PTN, CRABP2, WWC1, BLNK, ZFAND5, KMT5B, HECA, DNAJB2, CD55, MSLN, NXN, PMEPA1, ATG101, ULK1,
IGF1R, OPN3, SQSTM1, CD200, PSMF1, STC2, PDZK1IP1, DDR2, SLC38A1, LARP1, SH3TC1, TRIB1, CDR2L, NBEA, PRNP, GAREM1, FADS3, TIMP1, MMP7, MIR22HG, EIF5B, AKR1C1, RBCK1, TFAP2C, PIEZO2,
FBN2, L1CAM, FGFR1, HMGCS1, FOLR1, VTCN1, SLC2A6, HSPH1, SETD5, GTPBP2, PELI1, FHL2, WDR26, TUBA4A, TLE4, DOCK9, CHIC2, SPINT1, EHD3, STUB1, ZBED2, ZMYND8, KLF6, ZMIZ1, MYH9,
SIK3, MID1IP1, MCM2, CCND3, TGFA, AGRN, BAX, LRPAP1, KRT6B, EXT1, AOPEP, IGSF3, CYP27B1, EFNA1, IFI44, KDM6B, JAG1, HLA-F, RFTN1, MAP2, LPIN2, PGAP6, FBXW7, AICDA, OAS2,
EPHA2, ADGRL2, PTPRE, IFRD1, NCK2, VGLL4, SLC7A1, SERPINA5, NCDN, SPRY4, SCGB2A1, HLA-C, RFX5, P4HA2, FGG, CTTN, NFE2, TXNRD1, ZNF91, PGGHG, SULT1C2, YIPF6, GALNT14, ASNS, SFN

Decreased expression (250):
TFF3 TFF1 GAPDH PLA2G2A LGALS1 FCGBP CLCA1 RPS4Y1 EPHB2 LYZ ACTG2 OLFM4 RARRES1 FABP1 CXCL12 FGFR3 MMP12 CEACAM5 PLN ADH1C KDM5D HBB SERPINF1 MYH11 DLK1
REG3A DES CHEK2 MUC2 ADAMDEC1 POLE2 EIF1AY PRKD3 SUB1 ADH1B CASP2 SORD LEFTY1 USP7 AGTR1 HMGB2 JCHAIN CXCL14 DUOX2 GPX2 DCXR AGR2 FABP7 ALDH1A2 MAD2L1
GALNT12 UGT2B17 SLC44A4 PRKACB GCA ECI2 SRGN DLGAP5 MAP7 SPINK4 PDLIM3 CASP10 TMEM38B CCNA2 REG1B POSTN NOX1 VDAC3 HNRNPL CLCA4 TOX3 SPARCL1 CDC20 TYROBP ZG16
GZMA STEAP1 SAMSN1 ENO2 SLC26A3 LGALS13 PID1 UGT2B15 GMDS RNASE1 SELENOP SLN ITM2A DEFA5 SYNM ABCA8 ANP32E GREM1 OLFM1 CNN1 DPYSL3 NEK2 KRT20 SUMO3 KLRB1
DNASE1L3 GGH VRK1 CCL5 TMEM14B TMEM158 MAB21L2 GPA33 CEACAM7 KLRK1 SLC39A8 TIMM22 SLC27A2 TSPAN8 GPM6A MMP3 LGALS4 RNASE6 NKG7 CD99 ATP10B CD48 SPARC IGSF6 CRELD2
REG1A AKAP7 BCHE DEFA6 COQ8A NDRG2 PIGR MB RBM3 SDHAF3 MUC5B HADHA PSMB3 LGR5 ANXA6 NTS C1S ADAM28 CPA3 PRC1 DDX3Y CD3D CDCA4 CALML4 RPA3
PSIP1 PRDX4 AKR7A2 PLGRKT ITGB3BP CCNB1 GIPC2 CPVL CPQ PIR BIRC5 LDB3 HCLS1 EAPP CTSK TDP1 GSTT1 OIP5 TMEM14A CCL19 CYP2A6 SKP1 FOXA1 ANG COMMD8
SLC4A4 MYBPC1 ACSL5 PCOLCE2 CTNNB1 HS3ST1 MARCKSL1 FABP4 NUSAP1 CDKN2C SELENOW FXYD6 IKZF1 KIF20A PLSCR4 COPS4 MDFIC AMD1 ZDHHC6 HSD11B2 DCK GLUD1 PCSK1 C3 CD2
PTTG1 ALCAM GZMB C1orf115 UBE2N ATP8A1 CEACAM6 SELENBP1 TOR1AIP1 HSPA2 F2RL1 SLC17A3 L1TD1 ZNF124 HLA-F-AS1 FAR2 MUC4 GLO1 NR1I2 ACTA1 RLIG1 EMP3 PLOD2 EFEMP1 LYVE1
NSL1 ALDH6A1 ESD MS4A4A SSR3 MS4A12 PRR5L LANCL1 MAGEA3 FBXO3 LMNB1 SERPINE2 LMOD1 SCD TSPAN6 MIS18A SUCLG2 RRAS2 B3GNT1 MCUB RAB27A SATB2 CD69 PLA2G7 CST7
